Organism: Mus musculus
Source: Enrichr library Drug Perturbations from GEO
Set type: genes differentially expressed after treatment with a drug or compound
Resource: http://www.ncbi.nlm.nih.gov/geo/

Up-regulated or higher (339):
1200015M12Rik, 3930401B19Rik, A130040M12Rik, Ace, Acsl5, Actg2, Acvrl1, Adamts1, Adh1, Adrb1, Ager, Akirin2, Akr1a1, Akr1b1, Akr1c14, Alad, Alas2, Aldoa, Anxa3, Anxa5, Aqp5, Arhgef3, Arpc2, Atp1a1, Atp5mf,
Atp5pb, Atp5pd, Atp5pf, Atp5po, Atp6v0c, Atraid, AU040972, AW112010, B2m, Bag1, Bcam, Bcap31, Bgn, Bpifa1, Bpifb1, Bsg, C1qa, C1ra, C1s1, C3, C4b, Ca4, Calm1, Capn2, Carnmt1,
Ccl21a, Ccl6, Ccn1, Ccnd1, Cd14, Cd151, Cd24a, Cd34, Cd74, Cd99, Cdh1, Cdkn2b, Cebpd, Ces1d, Cetn3, Cfd, Chchd10, Chi3l1, Chmp2a, Cldn18, Cldn5, Clic1, Clta, Clu, Cnbp,
Cnih1, Cnn1, Col1a2, Col3a1, Cox17, Cox5a, Cox6a1, Cox6b1, Cp, Crip1, Csgalnact2, Csrp1, Cst3, Cstb, Scp2, Ctla2a, Ctsk, Ctsz, Cxcl13, Cxcl15, Cyp1a1, Cystm1, D17H6S56E-5, Dbi, Dcn,
Dctn6, Dpt, Dusp6, Dynlrb2, E430024C06RIK, Ecscr, Edf1, Eef1b2, Efemp1, Eid1, Eif1, Eif3b, Eif3i, Eif4h, Elob, Emc3, Emp2, Ephx1, Ero1a, Errfi1, Fabp4, Fam174b, Fkbp1a, Flna, Ftl1,
Ftl2-ps, Fus, Gapdh, Gbp3, Gipc2, Glul, Gm10268, Gm10269, Gm12191, Gm12508, Gm13363, Gm2710, Gm3150, Gm5526, Gm5643, Gm6402, Gm8203, Gnai2, Gpx1, Gpx3, Gsn, Gstp1, Guk1, H2-Ab1, H2-Eb1,
H2-T23, H2ac23, H2az1, H2bc4, H3f3a, Hmgn2-ps1, Hnrnpm, Hpcal1, Hsp90ab1, Hsp90b1, Icam1, Ier3, Igfbp2, Igfbp7, Igha, Ighm, Igkv6-23, Igkv8-30, Il33, Iscu, Itih4, Jchain, Jun, Jund, Kif5b,
Klf2, Klf4, Lcn2, Lgals1, Llph, LOC100503055, LOC630855, Lrg1, Ltf, Ly6e, Mal2, Mapk3, Mat2b, Mgp, Mpc1, Msln, Mt2, Mt4, Psap, Myh8, Myl6, Myl9, Naca, Ndnf, Ndufa1,
Ndufa2, Ndufa7, Ndufb10, Ndufb5, Ndufb6, Ndufs2, Ndufv3, Nedd8, Nme1, Nptn, Oat, Oaz1-ps, Id3, Pakap, Park7, Pcdhga10, Pcolce, Pdcd5, Pdk4, Pea15a, Pfdn1, Pgrmc1, Phlda1, Pigr, Pls3,
Polr2m, Pomp, Postn, Prdx1, Prr15l, Prss23, Prx, Psmb7, Psmc4, Psme1, Psme2, Ptov1, Pmp22, Rab6a, Rad21, Rarres2, Rbp1, Reep5, Reg3g, Retnla, Rgcc, Rheb, Rin3, Rnaset2b, Romo1,
Rpl11, Rpl13a, Rpl14, Rpl14-ps1, Rpl21, Rpl22, Rpl26, Rpl27a, Rpl35, Rpl35a, Rpl36, Rpl36al, Rpl36a, Rpl37rt, Rpl8, Rplp0, Rplp2, Rpn2, Rps10, Rps13, Rps15, Rps20, Rps21, Rps24, Rps26, Rps27a,
Rps27l, Rps27rt, Rps3a1, Rps7, Rps8, Rpsa, Rras, S100a10, S100a6, Saa3, Scgb3a1, Sec61g, Selenow, Serpinb6b, Slc25a1, Snrpd2, Snrpe, Sparcl1, Sumo1, Sumo2, Swi5, Syngr2, Taf9-ps, Tagln, Taldo1,
Tapbp, Tbcb, Me1, Tkt, Tle5, Tma7, Tmco1, Tmed3, Tmem100, Tmem123, Tmem176a, Tmem256, Tmsb10, Tmt1a2, Tmt1a3, Tnn, Tnxb, Tomm20, Tomm6, Tpm2, Tpm4, Tppp3, Trf, Tspan12, Tspan3,
Tspo, Tubb5, Txn1, Txndc17, Txnip, Ubald2, Ube2e1, Upk3b, Uqcr11, Vcp, Vim, Vkorc1, Ywhae

Down-regulated or lower (261):
Loricrin, Abca8a, Acadvl, Acta1, Actg1, Ada, Adgre5, Adgrf5, ADSS, Ajuba, Aldh1a7, Alox5ap, Angpt1, Ankrd13a, Ankrd50, Aox3, Ap3s1, Aplnr, Appl2, Arhgap21, Arhgef12, Arl3, Asprv1, Atp1b1, Atp5mc3,
Atp6ap1, Atp8a1, AW549877, AY036118, BC094435, Bex4, Bmpr2, Bms1, Calm4, Calr, Capza2, Cav1, Cbfb, Cbr2, Ccnl2, Cd81, Cd93, Cdo1, Cers2, Chil3, Chsy1, Clk1, Cnksr3, Col4a1, Col4a2,
Col6a3, Cox8b, Crct1, Ctsh, Cyp2e1, Cyp2f2, Cyp4b1, Cytip, Dbp, Ddx17, Dipk2a, Dnajc8, Dpep1, Dpysl2, Dram1, Eef1a1, Egr1, Ehmt1, Eif3f, Eif4a2, Eif4g1, Elovl5, Emilin2, Ep300, Epas1,
Erdr1x, Esam, F13a1, F2r, Fam13b, Fbxl5, Fcer1g, Fhl1, Fmo1, Fmo2, Fn1, Foxa1, Fth1, Get3, Gimap4, Gm13430, Gm16374, Gm4076, Gm4354, Gm5805, Gm8225, Golga7, Gucy1b1, Gyg1, Hadh,
Hax1, Hba-a2, Hbb-b1, Hc, Hnrnpa3, Hnrnph1, Hpgd, Hsd11b1, Hspb1, Hspd1, Ifitm2, Ifitm6, Il18r1, Il1b, Inmt, Itga8, Itgb2, Itm2b, Ivns1abp, Klf15, Kprp, Krt4, Krtdap, Lamp1, Lamp2,
Lamtor1, Laptm4a, Lbh, Lce1a2, Lce1b, Lce1d, Lce1h, Lce1i, Lce3a, Lce3b, Lce3c, Lce3f, Lilrb4a, Limch1, LOC100038947, LOC100048552, LOC100503721, LOC100504837, LOC100505088, Lpcat1, Lpl, Ly6a, Lyz1, Lyz2, Macf1,
Mid1ip1, Mmp8, Morf4l1-ps1, Morf4l2, Msn, Msrb1, Myl7, Mylk, Myzap, Nckap1, Neat1, Npc2, Npm1, Nppa, Ear2, Sf1, Oaz1, P4hb, Pabpn1, Pacsin2, Parp12, Pebp1, Perp, Pfn1, Pisd,
Plac8, Plagl1, Plpp3, Ppia, Ppid, Ppp1cc, Pkd2, Ptms, Ptprc, Tns1, Rabac1, Rac1, Rack1, Ramp2, Rbms1, Rpl10, Rpl12, Rpl17, Rpl17-ps10, Rpl18a, Rpl23a, Rpl31-ps12, Rpl4, Rpl9, Rps11,
Rps14, Rps23, Rps6-ps4, Rsrp1, S100a8, S100a9, Samd9l, Cd36, Scd2, Scgb1a1, Scgb3a2, Scube2, Selenbp1, Selplg, Sema3c, Senp3, Serpinb12, Serpinb3a, Serpinb3c, Sftpb, Sftpc, Shisa5, Sirt7, Slc34a2, Slfn4,
Slpi, Snx17, Spint2, Spon1, Sprr1a, Sprr2a1, Sprr2a2, Sprr3, Srsf5, Ssh2, Stard8, Stt3b, Stx16, Suclg1, Tcf21, Tead1, Tek, Tgfbr3, Tjp1, Tmem176b, Tmt1a, Tnnc1, Tnnc2, Tprg1l, Tpt1,
Tspan7, Tyrobp, Ubb-ps, Uba52, Ucp1, Uqcrb, Vegfd, Vwf, Wasf2, Wfdc17, Zranb2

Gene set: titanium dioxide NA mouse GSE7475 sample 2824
Study: GSE7475
